# Fenofibrate-43 mg/kg in Corn Oil-Rat-Kidney-1d

Organism: Rattus norvegicus
Source: Enrichr library DrugMatrix
Set type: genes differentially expressed in rat or human cells and tissues after a compound
Resource: https://ntp.niehs.nih.gov/drugmatrix/

Up-regulated or higher (310):
Tram1, Tpt1, Acaa2, Tacr1, Fads1, Akr7a3, Gdi2, Spp2, Rbp1, Stt3b, Sult1e1, Sap18, Slpi, Ppif, Hao2, Mat2b, Churc1, Auh, Rdh16, Paxx, Sec31a, Rapgef5, Gpx2, Bend5, Arf4,
Ak4, Ppp2r1b, Fth1, Krt7, Dnajc9, Chmp5, Micos10, Pum2, Glmp, Adh1c, Tceal9, Gask1b, Araf, Phb2, Mtarc2, Kcnt1, Dlat, Atp6v1f, Dusp7, Mpst, Ppfia4, Fcgrt, Dram2, Dynll1, Galnt11,
Kti12, Adss2, Ibsp, Ndufb10, Cx3cl1, Retsat, Tpd52l2, Epcam, Vnn1, Eln, Usp5, Mrfap1, Acaa1b, Mrps12, Agxt2, Cyp2c11, Marcks, Apoc1, Hrg, Trnt1, Adtrp, Slc27a2, Tmem82, Hspe1, Plpp6,
Fabp1, Pcca, Folr1, Decr1, Pgcka1, Chtopl1, Katnbl1, Taf4, Lypla2, Tepsin, Tprg1l, Pgk1, Agtrap, Cyb5b, Cpd, Ndufb5, Kgd4, Pabir1, Ssna1, Cela1, Adora3, HIST1H4B, Cd74, Abhd8, Sc5d,
LOC103690178, P4hb, Ldha, Atp5pb, Slc25a10, Hacl1, Thap4, Sephs2, Ltbp4, Cox18, Smc3, Cyp2c6, Nedd8, Hmga2, Psmd6, Slc25a30, Pgam1, Cryz, Ddc, Palm2akap2, Ak3, Tmem205, Src, Ndufa3, Sar1b,
Txn1, Ccz1, Baz1b, Mrpl11, Rps20, Cltrn, Pecr, Sec11a, Slc28a1, Cdc42, Nme2, Hnrnpa1, Tpm4, Comt, Scnm1, Rps6, Cnot7, Mtarc1, Gk, Pdk2, Hprt1, Neurl2, Pcmtd2, Acadvl, Timm23,
Fuom, Kmt2b, Rbm39, Gstp1, Aif1, Acadm, Slc22a5, Nr1h4, Cdv3l1, Ldhal1, Fars2, Prdx1, Klk1b3, Prlr, Wdr36, Lrp2, Polr2g, Bzw1, Atp5mc3, Vps51, Snw1, Adamts1, Atp6v1a, Nudt7, Nxt1,
Acsl3, St3gal6, Usp21, Kynu, Gatm, Ehhadh, Mrps30, Acsl1, Cxxc5, Smad5, C1qbp, Slc6a13, Nfe2l2, Echdc1, Tnfsf13, Pklr, Fxyd2, Lman1, Fam107b, Gstm1, Hddc3, Perp, Gclm, Tomm22, Pxmp4,
Lsm5, Hadhb, Hp, Acsm2, Tmem9b, Cyp1a1, Ube2f, Adi1, Slc22a1, Sert1, Psmc1, Glyatl2, Eci3, Tfg, Zmynd8, Pacc1, Maf, Ephx1, Gc, Apcs, Cog4, Npm1, Bmp4, Glod5, Tmbim6,
Tnc, Ghdc, Hibadh, Smim8, G0s2, Ndufb8, Golga7, Snrpel1, Ctsd, Acox1, Rad23b, Aldh3a2, Vdac2, RGD1564906, Mterf4, Vps25, Kcna2, Crtap, Nprl2, Cd63, Urod, Eps8, Bkgd, Itih3, Fam98a,
Zc3h15-ps3, Col4a1, Mrps24, Vps29, Crot, Ankrd13c, Slc25a45, Hsbp1, Dynll2, Calb1, Sparc, Cisd3, Lage3, Slc25a20, Mrps5, Gpm6a, Bpnt1, Gstt3, Lias, Rps19, Pck1, Kmo, Ccl6, Pon2, Cisd1,
Cpne3, Prpsap2, Rheb, Apoa2, Atp6ap2, Suclg1, Nat8f3, Ciapin1, Ces1c, Ndufb11, Asic3, Psma1, Msmo1, Sub1, Rai14, Gng13, Alb, Rps5, Psma6, Slc3a1, Rraga, Hsd17b1, Sod1, Rrp7a, Crym,
Rpl6, Scn4a, Rab3ip, Hmgb2, Sat2, Rnf7, Slc22a12, Trir, Lrpap1, Psma4

Down-regulated or lower (290):
Aadat, Abca2, Abcb10, Abcc4, Acsl4, Acss2, Acta2, Acy1, Ahcy, Akr1a1, Akt2, Alas2, Aldh6a1, Amfr, Ammecr1l, Anapc11, Anapc2, Ankib1, Anpep, Anxa1, Apoo, Aspa, Atp5f1a, Atp5f1c, Atp5f1d,
Atp5mc1, Atp6v0b, Atp6v0e2, Atp6v1h, Bach1, Bckdhb, Bckdk, Bmal1, Bnip3l, Bola3, Bri3, Bsg, Bsnd, C18h18orf32, C1qc, Ca2, Calm3, Cand1, Ccdc47, Ccn2, Cct2, Cdc50a, Cdh1, Cdk20, Ciao2a,
Clcnka, Clta, Cltc, Cmbl, Cndp1, Cops4, Coq9, Cotl1, Cox7b, Cpeb4, Cpq, Cpt1a, Cryab, Ctdsp1, Cul3, Cxcl12, Cyb5a, Dcxr, Defb1, Degs1, Dek, Depp1, Derl1, Dlg1, Dnttip2,
Dpp4, Dpp7, Echdc2, Eef1b2, Egf, Emc10, Enpep, Epb41l5, Espn, Etfb, Ethe1, Etnk1, Ewsr1, Ezr, Fahd2a, Fam120a, Fam20c, Fbp1, Fbxo22, Fem1b, Fhl1, Fibp, Flna, Fmc1, G6pc1,
Gabarap, Gatad1, Gbe1, Gclc, Ggh, Glul, Gpx3, Grhpr, Gsta2, Guk1, Haao, Hadh, Hipk1, Hmgb1, Hsd11b2, Hspa2, Hspa8, Id2, Igfbp5, Immt, Inmt, Ipmk, Irf2bpl, Isca1, Isyna1,
Itm2c, Kank1, Kdelr1, Khk, Pnp, Lamtor2, Ldhb, Ldhd, LOC120102456, LOC690109, Lsm14a, Lypla1, Lyz2, Macrod1, Map4k3, Mgat4b, Mgst1, Mlycd, Mpp1, Mrpl14, Mrpl18, Mrpl28, Mrpl53, Mrps7, Msrb1,
Mtch2, Myh9, Nap1l4, Naxd, Ncbp1, Ndfip1, Ndrg1, Ndufa10l1, Ndufs2, Nisch, Nit1, Nit2, Nlgn2, Nop10, Nop53, Nrep, Nudt4, Odc1, Osgin1, Pacsin2, Pah, Park7, Pbld1, Pccb, Pdcd6ip,
Per1, Pfdn5, Pgap6, Pkig, Plcg1, Plpbp, Pmp22, Polr2f, Popdc2, Ppargc1a, Ppp1ca, Prelid1, Prodh2, Prph, Prxl2b, Psat1, Psmb3, Psmb4, Psmb7, Psph, Pth2r, PTHR1, Ptpn23, Pts, Pyroxd2,
Rab17, Rab29, Ran, Rbm4b, Ren, Rida, Rin2, Rnf10, Rpl10, Rpl23, Rpl29, Rpl32, Rpl35a, Rpl39, Rps15, Rps17, Rps3a, RT1-Da, Rtcb, Rtl8a, S100a4, Samm50, Scoc, Sdhb, Selenop,
Sephs1, Septin2, Serf2, Sesn1, Shmt2, Slc22a18, Slc22a2, Slc25a36, Slc25a4, Slc29a3, Slc2a5, Slc6a18, Slc6a8, Slc9a3, Slco1a8, Snx6, Son, Spag9, Sptbn1, Srsf5, Stmn1, Stmp1, Sult1c2a, Sumo3, Sypl1,
Tagln2, Tbc1d14, Tbca, Tent4b, Tff3, Tgoln2, Thnsl2, Tln1, Tm9sf2, Tmed10, Tmed2, Tmem14c, Tmem50a, Tmlhe, Tnfsf12, Tns1, Tomm20, Tsc22d1, Tsc22d3, Tsku, Tspan3, Tst, Txnip, Ubl3, Ugdh,
Umod, Upb1, Uqcrh, Use1, Uso1, Vps4a, Wbp2, Wdr1, Xpo1, Xylb, Ybx1, Ybx3, Ywhag, Ywhah, Zfp638
